Gene set: LJP005 MCF7 24H-WH-4-025-1.11
Species: Homo sapiens
Database: Enrichr library LINCS L1000 Chem Pert
Set type: genes differentially expressed after treatment with a drug or compound
Resource: https://clue.io/

Up-regulated or higher (41):
EPHX1, ECM1, CRISP3, IGL, RAP1GAP, RHOV, MMP7, GNG11, VTCN1, STAT3, SPINT2, BEX3, SFRP1, SCD, PERP, ST6GAL1, SLPI, WFDC2, TBC1D8, PLAAT4, IGFBP2, IGKC, FCGBP, IGKV4-1, SSBP2,
GREM1, ELF3, PLPP2, CDH1, IKBKB, CEACAM6, EPCAM, KRT4, IER3, AQP3, NFATC4, MEIS1, KRT18, SCNN1A, MCUR1, TFPI2

Down-regulated or lower (29):
RAPGEF2 FHL2 HSPA8 TIAM1 PTGER4 DLC1 ZEB2 MDFIC EGR1 MYBL1 HOPX LOXL1 SPP1 ZFPM2 HSD11B1 TLR4 EGR2 NAV3 DHRS2 FAS SLC16A1 HBB GNAI1 C7 EGR3
HSPH1 CCT2 INPP4B CD36
